Set: BRD-K08448573_-666_HEPG2_6.0_h_10.0_um
Species: Homo sapiens
Database: Harmonizome dataset LINCS L1000 CMAP Signatures of Differentially Expressed Genes for Small Molecules
Set type: small molecule perturbation
Association: gene-small molecule associations by differential expression of gene following small molecule perturbation
Measurement: gene expression by L1000 assay

Increased expression (92):
- 1060P11.3
- ABHD4 (abhydrolase domain containing 4, N-acyl phospholipase B)
- ADGRG6 (adhesion G protein-coupled receptor G6)
- ARF4 (ARF GTPase 4)
- ARHGEF2 (Rho/Rac guanine nucleotide exchange factor 2)
- ASPN (asporin)
- ATF3 (activating transcription factor 3)
- CCNE2 (cyclin E2)
- CD55 (CD55 molecule (Cromer blood group))
- CEACAM6 (CEA cell adhesion molecule 6)
- CHIC2 (cysteine rich hydrophobic domain 2)
- CLCN3 (Cl-/H+ antiporter 3)
- CRABP2 (cellular retinoic acid binding protein 2)
- CSGALNACT2 (chondroitin sulfate N-acetylgalactosaminyltransferase 2)
- CTH (cystathionine gamma-lyase)
- CXCL14 (C-X-C motif chemokine ligand 14)
- CXCL8 (C-X-C motif chemokine ligand 8)
- CYP2B7P (cytochrome P450 family 2 subfamily B member 7, pseudogene)
- DDIT3 (DNA damage inducible transcript 3)
- DDIT4 (DNA damage inducible transcript 4)
- DNAJB9 (DnaJ heat shock protein family (Hsp40) member B9)
- DUSP5 (dual specificity phosphatase 5)
- EGR1 (early growth response 1)
- EGR2 (early growth response 2)
- EGR3 (early growth response 3)
- FOSB (FosB proto-oncogene, AP-1 transcription factor subunit)
- FOSL1 (FOS like 1, AP-1 transcription factor subunit)
- GALNT3 (polypeptide N-acetylgalactosaminyltransferase 3)
- GALNT7 (polypeptide N-acetylgalactosaminyltransferase 7)
- GFPT1 (glutamine--fructose-6-phosphate transaminase 1)
- GOLM1 (golgi membrane protein 1)
- GPRC5A (G protein-coupled receptor class C group 5 member A)
- GRB10 (growth factor receptor bound protein 10)
- GREM1 (gremlin 1, DAN family BMP antagonist)
- GULP1 (GULP PTB domain containing engulfment adaptor 1)
- HBEGF (heparin binding EGF like growth factor)
- HERPUD1 (homocysteine inducible ER protein with ubiquitin like domain 1)
- HIRA (histone cell cycle regulator)
- HMOX1 (heme oxygenase 1)
- IER2 (immediate early response 2)
- IER3 (immediate early response 3)
- IGL (immunoglobulin lambda locus)
- IL6ST (interleukin 6 cytokine family signal transducer)
- JAG1 (jagged canonical Notch ligand 1)
- JCHAIN (joining chain of multimeric IgA and IgM)
- JMJD1C (jumonji domain containing 1C)
- JUN (Jun proto-oncogene, AP-1 transcription factor subunit)
- JUNB (JunB proto-oncogene, AP-1 transcription factor subunit)
- KLF2 (KLF transcription factor 2)
- KLF4 (KLF transcription factor 4)
- KLF6 (KLF transcription factor 6)
- MAFF (MAF bZIP transcription factor F)
- MAP7 (microtubule associated protein 7)
- MARS1 (methionyl-tRNA synthetase 1)
- MCL1 (MCL1 apoptosis regulator, BCL2 family member)
- MYO10 (myosin X)
- NFIL3 (nuclear factor, interleukin 3 regulated)
- NIBAN1 (niban apoptosis regulator 1)
- NR4A1 (nuclear receptor subfamily 4 group A member 1)
- NR4A2 (nuclear receptor subfamily 4 group A member 2)
- PACSIN3 (protein kinase C and casein kinase substrate in neurons 3)
- PDZD8 (PDZ domain containing 8)
- PHLDA1 (pleckstrin homology like domain family A member 1)
- PHLDA2 (pleckstrin homology like domain family A member 2)
- PLK2 (polo like kinase 2)
- PPP1R15A (protein phosphatase 1 regulatory subunit 15A)
- RGS1 (regulator of G protein signaling 1)
- RIOK3 (RIO kinase 3)
- RRP12 (ribosomal RNA processing 12 homolog)
- S100A6 (S100 calcium binding protein A6)
- S100A7 (S100 calcium binding protein A7)
- SERPINB1 (serpin family B member 1)
- SERPINE1 (serpin family E member 1)
- SFN (stratifin)
- SFRP4 (secreted frizzled related protein 4)
- SGK1 (serum/glucocorticoid regulated kinase 1)
- SH3GLB1 (SH3 domain containing GRB2 like, endophilin B1)
- SIK1 (salt inducible kinase 1)
- SLC2A3 (solute carrier family 2 member 3)
- ST6GALNAC5 (ST6 N-acetylgalactosaminide alpha-2,6-sialyltransferase 5)
- SUCO (SUN domain containing ossification factor)
- SYT1 (synaptotagmin 1)
- TACSTD2 (tumor associated calcium signal transducer 2)
- TASOR2 (transcription activation suppressor family member 2)
- TM9SF3 (transmembrane 9 superfamily member 3)
- TMEM255A (transmembrane protein 255A)
- TSPAN13 (tetraspanin 13)
- USP6NL (USP6 N-terminal like)
- WARS1 (tryptophanyl-tRNA synthetase 1)
- WNT5A (Wnt family member 5A)
- ZFAND5 (zinc finger AN1-type containing 5)
- ZFP36 (ZFP36 zinc finger CCCH-type)

Decreased expression (34):
- GDPD5 (glycerophosphodiester phosphodiesterase domain containing 5)
- PTP4A3 (protein tyrosine phosphatase 4A3)
- PUF60 (poly(U) binding splicing factor 60)
- IDH2 (isocitrate dehydrogenase (NADP(+)) 2)
- SYNGR3 (synaptogyrin 3)
- TIMM9 (translocase of inner mitochondrial membrane 9)
- CDC20 (cell division cycle 20)
- IFRD2 (interferon related developmental regulator 2)
- PODXL (podocalyxin like)
- SORL1 (sortilin related receptor 1)
- KIF20A (kinesin family member 20A)
- MAGEA3 (MAGE family member A3)
- IL17RB (interleukin 17 receptor B)
- ANPEP (alanyl aminopeptidase, membrane)
- DMD (dystrophin)
- RBP4 (retinol binding protein 4)
- PRKCA (protein kinase C alpha)
- MAGEA6 (MAGE family member A6)
- RTN1 (reticulon 1)
- BCHE (butyrylcholinesterase)
- AHNAK2 (AHNAK nucleoprotein 2)
- PCP4 (Purkinje cell protein 4)
- SPINK1 (serine peptidase inhibitor Kazal type 1)
- CDKN2A (cyclin dependent kinase inhibitor 2A)
- AK4 (adenylate kinase 4)
- HSPA1A (heat shock protein family A (Hsp70) member 1A)
- DHRS2 (dehydrogenase/reductase 2)
- FABP1 (fatty acid binding protein 1)
- FHL1 (four and a half LIM domains 1)
- ATP2A3 (ATPase sarcoplasmic/endoplasmic reticulum Ca2+ transporting 3)
- GPC3 (glypican 3)
- TOP2A (DNA topoisomerase II alpha)
- SRC (SRC proto-oncogene, non-receptor tyrosine kinase)
- LOC100505650
